Organism: Homo sapiens
Source: Enrichr library LINCS L1000 Chem Pert
Set type: genes differentially expressed after treatment with a drug or compound
Resource: https://clue.io/

Up-regulated or higher (79):
- UBE2C (ubiquitin conjugating enzyme E2 C)
- PIGB (phosphatidylinositol glycan anchor biosynthesis class B)
- RPN1 (ribophorin I)
- CCL18 (C-C motif chemokine ligand 18)
- TBXA2R (thromboxane A2 receptor)
- HEY1 (hes related family bHLH transcription factor with YRPW motif 1)
- CYP2W1 (cytochrome P450 family 2 subfamily W member 1)
- PTK2B (protein tyrosine kinase 2 beta)
- DFFA (DNA fragmentation factor subunit alpha)
- ERG (ETS transcription factor ERG)
- AQP1 (aquaporin 1 (Colton blood group))
- SGF29 (SAGA complex associated factor 29)
- FAM234B (family with sequence similarity 234 member B)
- OXCT1 (3-oxoacid CoA-transferase 1)
- LINC00574 (long independently transcribed non-coding RNA 574)
- CD8B (CD8 subunit beta)
- GPRASP3 (G protein-coupled receptor associated sorting protein family member 3)
- HMX1 (H6 family homeobox 1)
- CENPS (centromere protein S)
- APBA1 (amyloid beta precursor protein binding family A member 1)
- CEP104 (centrosomal protein 104)
- ACTL8 (actin like 8)
- SMYD3 (SET and MYND domain containing 3)
- CAPN10 (calpain 10)
- ST3GAL6 (ST3 beta-galactoside alpha-2,3-sialyltransferase 6)
- DNAJC22 (DnaJ heat shock protein family (Hsp40) member C22)
- PKP3 (plakophilin 3)
- ANXA11 (annexin A11)
- P4HA2 (prolyl 4-hydroxylase subunit alpha 2)
- BCR (BCR activator of RhoGEF and GTPase)
- HSD17B11 (hydroxysteroid 17-beta dehydrogenase 11)
- CDHR1 (cadherin related family member 1)
- ANGEL2 (angel homolog 2)
- CYP51A1 (cytochrome P450 family 51 subfamily A member 1)
- CYP2R1 (cytochrome P450 family 2 subfamily R member 1)
- EPOR (erythropoietin receptor)
- NR2F6 (nuclear receptor subfamily 2 group F member 6)
- NPBWR2 (neuropeptides B and W receptor 2)
- PMPCA (peptidase, mitochondrial processing subunit alpha)
- ACAD8 (acyl-CoA dehydrogenase family member 8)
- IL6ST (interleukin 6 cytokine family signal transducer)
- PHKB (phosphorylase kinase regulatory subunit beta)
- CCND2 (cyclin D2)
- CCR1 (C-C motif chemokine receptor 1)
- GGCX (gamma-glutamyl carboxylase)
- MIS18A (MIS18 kinetochore protein A)
- BAZ2A (bromodomain adjacent to zinc finger domain 2A)
- AP2S1 (adaptor related protein complex 2 subunit sigma 1)
- DCTD (dCMP deaminase)
- SPDL1 (spindle apparatus coiled-coil protein 1)
- GPAA1 (glycosylphosphatidylinositol anchor attachment 1)
- PNLIPRP2 (pancreatic lipase related protein 2 (gene/pseudogene))
- FAM149B1 (family with sequence similarity 149 member B1)
- EIF2B3 (eukaryotic translation initiation factor 2B subunit gamma)
- CLN5 (CLN5 lysosomal BMP synthase)
- ARHGEF6 (Rac/Cdc42 guanine nucleotide exchange factor 6)
- CRLF2 (cytokine receptor like factor 2)
- EPHX2 (epoxide hydrolase 2)
- EI24 (EI24 autophagy associated transmembrane protein)
- EMC7 (ER membrane protein complex subunit 7)
- AK2 (adenylate kinase 2)
- IDUA (alpha-L-iduronidase)
- CAV1 (caveolin 1)
- APAF1 (apoptotic peptidase activating factor 1)
- IVD (isovaleryl-CoA dehydrogenase)
- CTRB2 (chymotrypsinogen B2)
- ERLIN1 (ER lipid raft associated 1)
- VIPAS39 (VPS33B interacting protein, apical-basolateral polarity regulator, spe-39 homolog)
- COPZ1 (coat protein complex I subunit zeta 1)
- HOMER2 (homer scaffold protein 2)
- IKBKB (inhibitor of nuclear factor kappa B kinase subunit beta)
- SMNDC1 (survival motor neuron domain containing 1)
- NFATC4 (nuclear factor of activated T cells 4)
- CLDN7 (claudin 7)
- CROCC (ciliary rootlet coiled-coil, rootletin)
- UBQLN2 (ubiquilin 2)
- ADH5 (alcohol dehydrogenase 5 (class III), chi polypeptide)
- HRC (histidine rich calcium binding protein)
- MAP3K3 (mitogen-activated protein kinase kinase kinase 3)

Down-regulated or lower (52):
AAK1, ACTB, ADGRE3, AKAP9, AMD1, ARL1, ASF1B, ATP6V1D, BBIP1, BCAR3, BCL6, BNC2, C2orf72, CALCRL, CALR, CDS1, CDT1, CES3, CHN2, CHRNA4, CHRNA5, CLEC1B, CLTC, CNOT4, COX5B,
CTRL, DDX3X, DR1, DUSP3, EXO5, FOLH1, H2AC6, HFE, HUNK, HUS1, IGFALS, IGFBP2, IKBKE, IL22RA1, KCND3, LSR, MRPL58, MYL9, NRP1, PDIA6, PHC1, RUVBL1, SLC30A10, SYPL1, TM9SF3,
ZNF132, ZNF813

Gene set: CPC005 PC3 24H-cmpd-1-10.0
